Gene list: BRD-K05114711_-666_MCF7_24.0_h_10.0_um
Species: Homo sapiens
Database: Harmonizome dataset LINCS L1000 CMAP Signatures of Differentially Expressed Genes for Small Molecules
Set type: small molecule perturbation
Association: gene-small molecule associations by differential expression of gene following small molecule perturbation
Measurement: gene expression by L1000 assay

Increased expression (37):
- CCL5 (C-C motif chemokine ligand 5)
- IGL (immunoglobulin lambda locus)
- SOX4 (SRY-box transcription factor 4)
- SOX9 (SRY-box transcription factor 9)
- AREG (amphiregulin)
- DDIT4 (DNA damage inducible transcript 4)
- CHAC1 (ChaC glutathione specific gamma-glutamylcyclotransferase 1)
- MAPKAPK2 (MAPK activated protein kinase 2)
- IGHM (immunoglobulin heavy constant mu)
- TFAP2A (transcription factor AP-2 alpha)
- JCHAIN (joining chain of multimeric IgA and IgM)
- CCN2 (cellular communication network factor 2)
- KRT7 (keratin 7)
- ETS2 (ETS proto-oncogene 2, transcription factor)
- DACH1 (dachshund family transcription factor 1)
- DAPK1 (death associated protein kinase 1)
- IFITM1 (interferon induced transmembrane protein 1)
- IGKC (immunoglobulin kappa constant)
- GAS6 (growth arrest specific 6)
- IGLL3P (immunoglobulin lambda like polypeptide 3, pseudogene)
- FZD10 (frizzled class receptor 10)
- TNFAIP2 (TNF alpha induced protein 2)
- OLFM4 (olfactomedin 4)
- DUSP4 (dual specificity phosphatase 4)
- SQSTM1 (sequestosome 1)
- KLF6 (KLF transcription factor 6)
- 1060P11.3
- NFKBIA (NFKB inhibitor alpha)
- PSAT1 (phosphoserine aminotransferase 1)
- GUSBP11 (GUSB pseudogene 11)
- ZNF91 (zinc finger protein 91)
- IL32 (interleukin 32)
- PIM1 (Pim-1 proto-oncogene, serine/threonine kinase)
- CYP1B1 (cytochrome P450 family 1 subfamily B member 1)
- IFI27 (interferon alpha inducible protein 27)
- CD8A (CD8 subunit alpha)
- ASNS (asparagine synthetase (glutamine-hydrolyzing))

Decreased expression (32):
FASN, HOXB7, CCNA2, SNRNP25, SMAD1, CLU, HOXB2, MRPS7, IRS1, MUC1, DCXR, POLE2, CENPM, TBC1D9, EMG1, ETNK1, CAV1, EXOSC4, BDH1, CSRP2, NQO1, GINS2, ID3, AGR2, STRA13,
SELENOW, COL5A2, BIRC5, GJA1, ZWINT, SUV39H1, ATAD2
